CPC013 HT29 6H-BRD-K71670746-10.0
Homo sapiens, Enrichr library LINCS L1000 Chem Pert

Set type: genes differentially expressed after treatment with a drug or compound
Resource: https://clue.io/

Up-regulated or higher (14):
- NOTCH1 (notch receptor 1)
- CBFA2T2 (CBFA2/RUNX1 partner transcriptional co-repressor 2)
- CFAP45 (cilia and flagella associated protein 45)
- EP400 (E1A binding protein p400)
- DSG2 (desmoglein 2)
- NAXD (NAD(P)HX dehydratase)
- ADH5 (alcohol dehydrogenase 5 (class III), chi polypeptide)
- ASMTL (acetylserotonin O-methyltransferase like)
- BATF (basic leucine zipper ATF-like transcription factor)
- ABL1 (ABL proto-oncogene 1, non-receptor tyrosine kinase)
- ADCY9 (adenylate cyclase 9)
- ASB4 (ankyrin repeat and SOCS box containing 4)
- DLGAP4 (DLG associated protein 4)
- CR2 (complement C3d receptor 2)

Down-regulated or lower (1):
HTR3A
